Set: CPC019 HT29 6H-BRD-K51556300-10.0
Species: Homo sapiens
Database: Enrichr library LINCS L1000 Chem Pert
Set type: genes differentially expressed after treatment with a drug or compound
Resource: https://clue.io/

Up-regulated or higher (27):
- FAM184A (family with sequence similarity 184 member A)
- HLF (HLF transcription factor, PAR bZIP family member)
- CAPN6 (calpain 6)
- CLPX (caseinolytic mitochondrial matrix peptidase chaperone subunit X)
- DNAJC4 (DnaJ heat shock protein family (Hsp40) member C4)
- CNTN1 (contactin 1)
- CEP97 (centrosomal protein 97)
- CASP10 (caspase 10)
- MAPKAPK5-AS1 (MAPKAPK5 antisense RNA 1)
- MNAT1 (MNAT1 component of CDK activating kinase)
- CHST5 (carbohydrate sulfotransferase 5)
- ATP6V0E1 (ATPase H+ transporting V0 subunit e1)
- GYS1 (glycogen synthase 1)
- OSER1 (oxidative stress responsive serine rich 1)
- MELK (maternal embryonic leucine zipper kinase)
- PLS1 (plastin 1)
- AQP1 (aquaporin 1 (Colton blood group))
- NPRL3 (NPR3 like, GATOR1 complex subunit)
- ATP11B (ATPase phospholipid transporting 11B (putative))
- EPAS1 (endothelial PAS domain protein 1)
- GID8 (GID complex subunit 8 homolog)
- CBLL1 (Cbl proto-oncogene like 1)
- ATXN7L1 (ataxin 7 like 1)
- FRS3 (fibroblast growth factor receptor substrate 3)
- APOE (apolipoprotein E)
- CACYBP (calcyclin binding protein)
- CCDC144A (coiled-coil domain containing 144A)

Down-regulated or lower (6):
CXCL2 CXCR4 HMOX1 PDE4A ZSCAN12 ZSCAN16
